Organism: Mus musculus
Source: Enrichr library HDSigDB Mouse 2021
Set type: gene signatures collected for Huntington's disease research
Resource: https://www.hdinhd.org/

Genes (95):
Tubal3, Mttp, Kir3dl1, Foxn2, Slc17a4, Gabrp, Abca6, Crisp4, Marcks, Eddm3b, Dst, Ctbs, Gramd1c, Mid1, Abhd6, Ugt1a9, Igsf9b, Tktl1, Ms4a12, Notch2, Brd8, Cd226, Ccn4, Appbp2, Vps13c,
Msrb2, Efr3b, Tcf7l2, Rras2, Rplp2-ps1, Hnrnpul1, Btbd7, Egfr, Dkk3, H4c2, Wfdc6a, Anp32e, Niban1, Egln3, Bub1, Ccdc15, Aldh7a1, Nr2c1, Pms2, Ipo4, Aldh6a1, Fam186a, Samhd1, Ttc9, H4c14,
Sncaip, Gml2, Ifna14, Id4, Cenpe, Mtmr7, Fbln1, Cpn2, Oprm1, Epyc, Gpr18, Slc14a1, Ddx24, Hoxb2, Rpl24, Ssr1, Disc1, Hsd17b6, Tfap2a, Pola1, Pipox, Alx1, Npr3, S100a13, Tyrp1,
Kcnj1, Cxcl13, Cd8a, Ppp1r3d, Grik3, Adam30, Ddah1, Aim2, Gmnn, Cd2, Sdc2, Phf2, Dazl, Cep162, Uts2, Add3, Amot, Adgrv1, Ddx6, Sirt4

Gene list: Genes Up-Regulated In HD Grade 0 Markers In Human Frontal Lobe BA4 (HG-U133A) GSE3790
Study: GSE3790
